Organism: Homo sapiens
Source: Harmonizome dataset CMAP Signatures of Differentially Expressed Genes for Small Molecules
Set type: small molecule perturbation
Association: gene-small molecule associations by differential expression of gene following small molecule perturbation
Measurement: gene expression by microarray

Increased expression (100):
- SNCA (synuclein alpha)
- C4BPA (complement component 4 binding protein alpha)
- CRH (corticotropin releasing hormone)
- CYP2A7P1 (cytochrome P450 family 2 subfamily A member 7 pseudogene 1)
- EPN1 (epsin 1)
- LHX2 (LIM homeobox 2)
- HAL (histidine ammonia-lyase)
- ZNF280A (zinc finger protein 280A)
- ACO2 (aconitase 2)
- SLC12A4 (solute carrier family 12 member 4)
- FAM163A (family with sequence similarity 163 member A)
- ATP11A (ATPase phospholipid transporting 11A)
- CLEC3B (C-type lectin domain family 3 member B)
- F13B (coagulation factor XIII B chain)
- CTIF (cap binding complex dependent translation initiation factor)
- MCM3AP (minichromosome maintenance complex component 3 associated protein)
- TREM2 (triggering receptor expressed on myeloid cells 2)
- COL16A1 (collagen type XVI alpha 1 chain)
- ZNF154 (zinc finger protein 154)
- FABP7 (fatty acid binding protein 7)
- GPR15 (G protein-coupled receptor 15)
- PAGE1 (PAGE family member 1)
- BDKRB2 (bradykinin receptor B2)
- ERCC2 (ERCC excision repair 2, TFIIH core complex helicase subunit)
- ABCA1 (ATP binding cassette subfamily A member 1)
- KIF25 (kinesin family member 25)
- ART1 (ADP-ribosyltransferase 1)
- HDAC7 (histone deacetylase 7)
- OXCT2 (3-oxoacid CoA-transferase 2)
- LLPH (LLP homolog, long-term synaptic facilitation factor)
- SLC1A7 (solute carrier family 1 member 7)
- GAP43 (growth associated protein 43)
- ALOX5 (arachidonate 5-lipoxygenase)
- EYA4 (EYA transcriptional coactivator and phosphatase 4)
- TEX14 (testis expressed 14, intercellular bridge forming factor)
- TBXT (T-box transcription factor T)
- REM1 (RRAD and GEM like GTPase 1)
- IL27RA (interleukin 27 receptor subunit alpha)
- DAB2 (DAB adaptor protein 2)
- APOBEC3C (apolipoprotein B mRNA editing enzyme catalytic subunit 3C)
- GPR63 (G protein-coupled receptor 63)
- HSPB6 (heat shock protein family B (small) member 6)
- URB1 (URB1 ribosome biogenesis factor)
- CSHL1 (chorionic somatomammotropin hormone like 1)
- CNMD (chondromodulin)
- GP6 (glycoprotein VI platelet)
- SCN1A (sodium voltage-gated channel alpha subunit 1)
- GPATCH4 (G-patch domain containing 4 (gene/pseudogene))
- CD70 (CD70 molecule)
- PARVB (parvin beta)
- HOXB2 (homeobox B2)
- HYAL3 (hyaluronidase 3)
- RORC (RAR related orphan receptor C)
- SAFB (scaffold attachment factor B)
- RBMS2 (RNA binding motif single stranded interacting protein 2)
- PPP2R1B (protein phosphatase 2 scaffold subunit Abeta)
- ADD2 (adducin 2)
- ARHGAP1 (Rho GTPase activating protein 1)
- PCDHB6 (protocadherin beta 6)
- NEDD4L (NEDD4 like E3 ubiquitin protein ligase)
- WNT2B (Wnt family member 2B)
- NR4A3 (nuclear receptor subfamily 4 group A member 3)
- CD8A (CD8 subunit alpha)
- UBR4 (ubiquitin protein ligase E3 component n-recognin 4)
- H3C11 (H3 clustered histone 11)
- SFTPB (surfactant protein B)
- PLCH1 (phospholipase C eta 1)
- SLC5A7 (solute carrier family 5 member 7)
- CHST5 (carbohydrate sulfotransferase 5)
- SPTBN5 (spectrin beta, non-erythrocytic 5)
- FLJ11292
- CYP3A7 (cytochrome P450 family 3 subfamily A member 7)
- CXCR4 (C-X-C motif chemokine receptor 4)
- FXYD5 (FXYD domain containing ion transport regulator 5)
- GFAP (glial fibrillary acidic protein)
- SPRY4 (sprouty RTK signaling antagonist 4)
- GULP1 (GULP PTB domain containing engulfment adaptor 1)
- IGLJ3 (immunoglobulin lambda joining 3)
- KLK3 (kallikrein related peptidase 3)
- NFKBIL1 (NFKB inhibitor like 1)
- GPLD1 (glycosylphosphatidylinositol specific phospholipase D1)
- CLDN18 (claudin 18)
- ETV1 (ETS variant transcription factor 1)
- ADH1A (alcohol dehydrogenase 1A (class I), alpha polypeptide)
- DAZL (deleted in azoospermia like)
- DGCR5 (DiGeorge syndrome critical region gene 5)
- FUT6 (fucosyltransferase 6)
- FCMR (Fc mu receptor)
- FN1 (fibronectin 1)
- HTR1D (5-hydroxytryptamine receptor 1D)
- PKD1L1-AS1 (PKD1L1 antisense RNA 1)
- SLC34A2 (solute carrier family 34 member 2)
- EFS (embryonal Fyn-associated substrate)
- ZNF460 (zinc finger protein 460)
- NPHS2 (NPHS2 stomatin family member, podocin)
- ABCG4 (ATP binding cassette subfamily G member 4)
- ZBTB17 (zinc finger and BTB domain containing 17)
- STOML1 (stomatin like 1)
- GNAT1 (G protein subunit alpha transducin 1)
- STUM (stum, mechanosensory transduction mediator homolog)

Decreased expression (99):
- ABCB8 (ATP binding cassette subfamily B member 8)
- ABHD17B (abhydrolase domain containing 17B, depalmitoylase)
- ACTL8 (actin like 8)
- ANKRD2 (ankyrin repeat domain 2)
- APOLD1 (apolipoprotein L domain containing 1)
- ARC (activity regulated cytoskeleton associated protein)
- ATAT1 (alpha tubulin acetyltransferase 1)
- ATP6V1G2 (ATPase H+ transporting V1 subunit G2)
- B3GNT2 (UDP-GlcNAc:betaGal beta-1,3-N-acetylglucosaminyltransferase 2)
- B9D2 (B9 domain containing 2)
- BAHCC1 (BAH domain and coiled-coil containing 1)
- BTF3P12 (basic transcription factor 3 pseudogene 12)
- C5AR2 (complement C5a receptor 2)
- CASD1 (CAS1 domain sialic acid O acetyltransferase 1)
- CDK3 (cyclin dependent kinase 3)
- CEP72 (centrosomal protein 72)
- CGA (glycoprotein hormones, alpha polypeptide)
- CHM (CHM Rab escort protein)
- CILP (cartilage intermediate layer protein)
- CNTFR (ciliary neurotrophic factor receptor)
- CSF1R (colony stimulating factor 1 receptor)
- DTX2 (deltex E3 ubiquitin ligase 2)
- EGFL7 (EGF like domain multiple 7)
- EML4 (EMAP like 4)
- EXOC5 (exocyst complex component 5)
- FAAH (fatty acid amide hydrolase)
- FBXL7 (F-box and leucine rich repeat protein 7)
- FKBP1B (FKBP prolyl isomerase 1B)
- FOXI1 (forkhead box I1)
- GNA13 (G protein subunit alpha 13)
- GPR143 (G protein-coupled receptor 143)
- GRPR (gastrin releasing peptide receptor)
- H1-3 (H1.3 linker histone, cluster member)
- H3C7 (H3 clustered histone 7)
- HOXC5 (homeobox C5)
- HS3ST3A1 (heparan sulfate-glucosamine 3-sulfotransferase 3A1)
- IFI6 (interferon alpha inducible protein 6)
- IL1RAPL2 (interleukin 1 receptor accessory protein like 2)
- IPO8 (importin 8)
- KDM7A (lysine demethylase 7A)
- KIAA0319L (KIAA0319 like)
- KLHL25 (kelch like family member 25)
- KLHL28 (kelch like family member 28)
- KREMEN2 (kringle containing transmembrane protein 2)
- KRT83 (keratin 83)
- LINC03124 (long independently transcribed non-coding RNA 3124)
- LMTK2 (lemur tail kinase 2)
- LRRC61 (leucine rich repeat containing 61)
- LTBP2 (latent transforming growth factor beta binding protein 2)
- MCOLN1 (mucolipin TRP cation channel 1)
- METTL16 (methyltransferase 16, RNA N6-adenosine)
- MFGE8 (milk fat globule EGF and factor V/VIII domain containing)
- MOB3B (MOB kinase activator 3B)
- NPFFR1 (neuropeptide FF receptor 1)
- NUP62CL (nucleoporin 62 C-terminal like)
- NXPE3 (neurexophilin and PC-esterase domain family member 3)
- OAS3 (2'-5'-oligoadenylate synthetase 3)
- OLFML2A (olfactomedin like 2A)
- OR12D2 (olfactory receptor family 12 subfamily D member 2)
- OSMR (oncostatin M receptor)
- PAX9 (paired box 9)
- PDE12 (phosphodiesterase 12)
- PIM2 (Pim-2 proto-oncogene, serine/threonine kinase)
- PLEKHM2 (pleckstrin homology and RUN domain containing M2)
- PLEKHS1 (pleckstrin homology domain containing S1)
- PSG4 (pregnancy specific beta-1-glycoprotein 4)
- PTPRM (protein tyrosine phosphatase receptor type M)
- PYHIN1 (pyrin and HIN domain family member 1)
- QPCT (glutaminyl-peptide cyclotransferase)
- RFXAP (regulatory factor X associated protein)
- RND1 (Rho family GTPase 1)
- RNF126P1 (ring finger protein 126 pseudogene 1)
- SCGB2A2 (secretoglobin family 2A member 2)
- SERPINE2 (serpin family E member 2)
- SLC47A1 (solute carrier family 47 member 1)
- SPACA9 (sperm acrosome associated 9)
- SPINK4 (serine peptidase inhibitor Kazal type 4)
- SPINK5 (serine peptidase inhibitor Kazal type 5)
- SPRR1B (small proline rich protein 1B)
- TBC1D19 (TBC1 domain family member 19)
- TET3 (tet methylcytosine dioxygenase 3)
- TM4SF4 (transmembrane 4 L six family member 4)
- TMEM183A (transmembrane protein 183A)
- TMEM209 (transmembrane protein 209)
- TMEM242 (transmembrane protein 242)
- TMLHE (trimethyllysine hydroxylase, epsilon)
- TNFRSF8 (TNF receptor superfamily member 8)
- TPCN1 (two pore segment channel 1)
- TRIM25 (tripartite motif containing 25)
- TRPV1 (transient receptor potential cation channel subfamily V member 1)
- TSPAN9 (tetraspanin 9)
- TTLL1 (TTL family tubulin polyglutamylase complex subunit L1)
- VASH2 (vasohibin 2)
- VIM (vimentin)
- VPS50 (VPS50 subunit of EARP/GARPII complex)
- ZBTB25 (zinc finger and BTB domain containing 25)
- ZNF350 (zinc finger protein 350)
- ZNF37BP (zinc finger protein 37B, pseudogene)
- ZNF41 (zinc finger protein 41)

Set: furaltadone-3932
